Gene set: 28d DIL
Species: Rattus norvegicus
Database: Enrichr library TG GATES 2020
Set type: genes differentially expressed in rat or human cells and tissues after a compound
Resource: https://toxico.nibiohn.go.jp/english/

Genes (168):
Tsx, Bdh2, Ca2, Sds, Slc7a7, Zpbp2, Jchain, Harbi1, Atxn7l1, Sult2b1, Igll2, St6galnac4, App, Nipal2, Dhdds, GM14744, Zwint, Aldh1a1, Tkt, Cdc42se1, Cd276, R3hdm2, Wfdc21, Nrg1, Dhx58,
Azin2, Pld4, LOC102550606, Nceh1, Psat1, NUDT10, Pla2g12a, Gsdmd, Lox, Pkib, Klf2, Efna5, Slco1a4, Abcb1a, Acadsb, Por, H1f0, Cstpp1, Snx10, Lbp, Pspc1, Trim47, Ndfip1, Abcc3, Pabpn1,
Elovl6, Apoa4, Jam2, Tmem38a, Ca3, Mgll, Adam15, Tfrc, Hyal3, LOC134484068, Tmem163, Bckdhb, Csad, Crebl2, Ephx1, Enc1, Golph3l, Abcc2, Hamp, Fbxo46, Sbspon, Vbp1, Pik3c3, Cystm1, Zdhhc2,
Bbs1, Islr, Gstp3, Hebp2, Aplp1, Cimap1b, Steap3, Abcg2, Manba, Cyfip2, Slc35e3, Slc6a6, Reep6, Adrm1, LOC684841, Asns, Atp2b2, Nfe2, Mfhas1, Cyp26a1, Cln5, Kif26b, Sfmbt2, Tmem50b, Igfbp2,
Topbp1, Hacl1, Lysmd4, Ano7, Alas1, INF2Q, Pxmp4, Loxl2, Tmem97, NAT8F6, Ugt2a1, Wwc3, Mest, Pla2g2a, Abhd2, Edil3, Cemip, Sri, Acy3, Stac3, Comtd1, Agxt, Gstm3, Acyp2, Ugt2b1,
Gstm4, Fam174c, Cidea, Cyp2t1, Ramac, Pter, Crybg2, Irf6, Pla1a, Gclc, Tmem144, Dennd2a, Spin2b, Lgsn, C1h19orf33, Me1, Ugt2b34, Jun, Lama3, Tmprss2, Tk1, Dab1, Cyp3a23-3a1, Serpine2, Crem,
Ebpl, Prodh2, Gsta3, Fmo1, Mnd1, Gpam, Pak1ip1, Cib2, Fgf1, Angpt2, Pik3c2g, Vegfb, Mgst2, Dixdc1, Ptprj, C8h11orf52, Ccnd1, Wipi1
